Organism: Homo sapiens
Source: PTMsigDB
Category: sites that change under a drug in P100 assays

Proteins with sites that go up (55):
- ANP32A (acidic nuclear phosphoprotein 32 family member A): S17 up
- ATAD2 (ATPase family AAA domain containing 2): S41 up
- BIN1 (bridging integrator 1): S331 up
- CDC42BPB (CDC42 binding protein kinase beta): S1690 up
- CENPC (centromere protein C): T130 up
- CEP170 (centrosomal protein 170): S466 up
- CHAMP1 (chromosome alignment maintaining phosphoprotein 1): S286 up; S214 up
- CLK2 (CDC like kinase 2): S142 up
- CNOT12 (CCR4-NOT transcription complex subunit 12): S672 up
- DCAF1 (DDB1 and CUL4 associated factor 1): S1000 up
- DENR (density regulated re-initiation and release factor): S73 up
- EEF2 (eukaryotic translation elongation factor 2): T54 up
- EIF3F (eukaryotic translation initiation factor 3 subunit F): S258 up
- ERRFI1 (ERBB receptor feedback inhibitor 1): S251 up
- FGD1 (FYVE, RhoGEF and PH domain containing 1): S135 up
- FLNA (filamin A): S1533 up
- GIGYF2 (GRB10 interacting GYF protein 2): S30 up
- H1-3 (H1.3 linker histone, cluster member): T147 up
- HERC2 (HECT and RLD domain containing E3 ubiquitin protein ligase 2): S2454 up
- HNRNPK (heterogeneous nuclear ribonucleoprotein K): S284 up
- KAT7 (lysine acetyltransferase 7): T88 up
- KMT2D (lysine methyltransferase 2D): S4849 up
- LARP1 (La ribonucleoprotein 1, translational regulator): S774 up
- LARP1B (La ribonucleoprotein 1B): S60 up
- LIMCH1 (LIM and calponin homology domains 1): S231 up
- LMNB1 (lamin B1): T20 up
- MKI67 (marker of proliferation Ki-67): S584 up
- NCBP1 (nuclear cap binding protein subunit 1): S22 up
- NHSL3 (NHS like 3): S862 up
- NOL7 (nucleolar protein 7): S133 up
- NOLC1 (nucleolar and coiled-body phosphoprotein 1): S538 up
- NUMA1 (nuclear mitotic apparatus protein 1): S1225 up
- NUP160 (nucleoporin 160): S1157 up
- PDHA1 (pyruvate dehydrogenase E1 subunit alpha 1): S293 up
- PHLDB2 (pleckstrin homology like domain family B member 2): S212 up
- PITPNM2 (phosphatidylinositol transfer protein membrane associated 2): S1277 up
- PRDX2 (peroxiredoxin 2): S112 up
- PRP4K (pre-mRNA processing factor kinase PRP4K): Y849 up
- PUM1 (pumilio RNA binding family member 1): S209 up
- PXN (paxillin): S106 up
- ROCK2 (Rho associated coiled-coil containing protein kinase 2): S1361 up
- RPLP1 (ribosomal protein lateral stalk subunit P1): S104 up
- RTKN (rhotekin): S106 up
- SEPTIN7 (septin 7): T426 up
- SIN3A (SIN3 transcription regulator family member A): S860 up
- SLK (STE20 like kinase): S189 up
- SRSF4 (serine and arginine rich splicing factor 4): S448 up
- TANC1 (tetratricopeptide repeat, ankyrin repeat and coiled-coil containing 1): S67 up
- TBC1D10B (TBC1 domain family member 10B): T148 up
- TBC1D4 (TBC1 domain family member 4): S318 up
- TCOF1 (treacle ribosome biogenesis factor 1): S1378 up; S906 up
- TK1 (thymidine kinase 1): S13 up
- UMPS (uridine monophosphate synthetase): S214 up
- WDR44 (WD repeat domain 44): T219 up
- WDR62 (WD repeat domain 62): S1123 up

Proteins with sites that go down (54):
- ADD1 (adducin 1): S12 down
- AFF4 (ALF transcription elongation factor 4): S487 down
- ATXN2 (ataxin 2): T741 down
- BCLAF1 (BCL2 associated transcription factor 1): S496 down; S648 down
- CSPP1 (centrosome and spindle pole associated protein 1): S459 down
- DOCK9 (dedicator of cytokinesis 9): S21 down
- EHD2 (EH domain containing 2): S468 down
- ERF (ETS2 repressor factor): S327 down
- GOLGA4 (golgin A4): S71 down
- GPATCH8 (G-patch domain containing 8): S1107 down
- GSE1 (Gse1 coiled-coil protein): T433 down
- HNRNPA3 (heterogeneous nuclear ribonucleoprotein A3): S358 down
- HSF1 (heat shock transcription factor 1): S363 down
- KDM5A (lysine demethylase 5A): S204 down
- LIG3 (DNA ligase 3): T209 down
- MAP1B (microtubule associated protein 1B): T704 down
- MARCKS (myristoylated alanine rich protein kinase C substrate): S167 down
- MLPH (melanophilin): S552 down
- MSL2 (MSL complex subunit 2): S345 down
- MTMR3 (myotubularin related protein 3): S633 down
- MVB12B (multivesicular body subunit 12B): S309 down
- NGEF (neuronal guanine nucleotide exchange factor): S606 down
- PBXIP1 (PBX homeobox interacting protein 1): S469 down
- PDZD8 (PDZ domain containing 8): S538 down
- PEA15 (proliferation and apoptosis adaptor protein 15): S104 down
- PHLDB1 (pleckstrin homology like domain family B member 1): S461 down
- PPIG (peptidylprolyl isomerase G): S717 down
- PPP1R14B (protein phosphatase 1 regulatory inhibitor subunit 14B): T143 down
- PRKAA1 (protein kinase AMP-activated catalytic subunit alpha 1): S486 down
- PRKCD (protein kinase C delta): S299 down
- PSMA5 (proteasome 20S subunit alpha 5): T55 down
- RAPH1 (Ras association (RalGDS/AF-6) and pleckstrin homology domains 1): S1154 down
- RNF185 (ring finger protein 185): T106 down
- RNPS1 (RNA binding protein with serine rich domain 1): S27 down
- RSBN1 (round spermatid basic protein 1): S554 down
- SALL2 (spalt like transcription factor 2): S684 down
- SEPTIN9 (septin 9): S22 down
- SERBP1 (SERPINE1 mRNA binding protein 1): S330 down
- SF3B2 (splicing factor 3b subunit 2): S309 down
- SH2D3A (SH2 domain containing 3A): S147 down
- SHC1 (SHC adaptor protein 1): S139 down
- SMARCA4 (SWI/SNF related BAF chromatin remodeling complex subunit ATPase 4): S1417 down
- SMG7 (SMG7 nonsense mediated mRNA decay factor): S781 down
- SPEN (spen family transcriptional repressor): S623 down
- SRSF9 (serine and arginine rich splicing factor 9): S204 down
- STIM1 (stromal interaction molecule 1): S575 down
- SVIL (supervillin): S1225 down
- TMSB4X (thymosin beta 4 X-linked): T23 down
- TOR1AIP1 (torsin 1A interacting protein 1): S143 down
- TRAFD1 (TRAF-type zinc finger domain containing 1): S415 down
- TRIM28 (tripartite motif containing 28): S757 down
- TTN (titin): S33614 down
- UBR4 (ubiquitin protein ligase E3 component n-recognin 4): S625 down
- YTHDC1 (YTH N6-methyladenosine RNA binding protein C1): S424 down

Proteins with sites that go both ways (3):
- AHNAK (AHNAK nucleoprotein): S41 up; S5031 down
- SRRM1 (serine and arginine repetitive matrix 1): S638 down; S450 up
- SRRM2 (serine/arginine repetitive matrix 2): S876 down; S1320 up

Signature: NICLOSAMIDE
